Organism: Mus musculus
Source: Enrichr library HDSigDB Mouse 2021
Set type: gene signatures collected for Huntington's disease research
Resource: https://www.hdinhd.org/

Genes (12):
Ankrd12 Sorbs1 Prkcz Pttg1ip LTO1 Rab31 Lsamp Ncam2 Epas1 Pfkl Tug1 Cntfr

Gene list: Down-regulated Genes In Dorsal Root Ganglia Of Dox Treated FRDAkd Vs WT Mice At 16 Wk GSE98790
Study: GSE98790
